Gene list: CPC013 ASC 24H-BRD-K58347372-10.0
Species: Homo sapiens
Database: Enrichr library LINCS L1000 Chem Pert
Set type: genes differentially expressed after treatment with a drug or compound
Resource: https://clue.io/

Up-regulated or higher (40):
- ACO2 (aconitase 2)
- AKAP13 (A-kinase anchoring protein 13)
- AMZ2 (archaelysin family metallopeptidase 2)
- ARL6IP1 (ARL6 interacting reticulophagy regulator 1)
- ARMC9 (armadillo repeat containing 9)
- ATP6V1C1 (ATPase H+ transporting V1 subunit C1)
- BRAP (BRCA1 associated protein)
- BUB1 (BUB1 mitotic checkpoint serine/threonine kinase)
- CALM1 (calmodulin 1)
- CASP10 (caspase 10)
- CCKAR (cholecystokinin A receptor)
- CCNC (cyclin C)
- CHRNG (cholinergic receptor nicotinic gamma subunit)
- CLDN18 (claudin 18)
- CRBN (cereblon)
- DCBLD2 (discoidin, CUB and LCCL domain containing 2)
- DCTN5 (dynactin subunit 5)
- DEPDC5 (DEP domain containing 5, GATOR1 subcomplex subunit)
- DTNB (dystrobrevin beta)
- ENSA (endosulfine alpha)
- EVA1B (eva-1 homolog B)
- FOXO3 (forkhead box O3)
- GAR1 (GAR1 ribonucleoprotein)
- IFNA21 (interferon alpha 21)
- KDSR (3-ketodihydrosphingosine reductase)
- KLK13 (kallikrein related peptidase 13)
- LEPR (leptin receptor)
- NFIB (nuclear factor I B)
- NUMA1 (nuclear mitotic apparatus protein 1)
- PIK3R4 (phosphoinositide-3-kinase regulatory subunit 4)
- PLXNC1 (plexin C1)
- POU4F3 (POU class 4 homeobox 3)
- PPIB (peptidylprolyl isomerase B)
- PPID (peptidylprolyl isomerase D)
- PSD4 (pleckstrin and Sec7 domain containing 4)
- PVR (PVR cell adhesion molecule)
- RETREG2 (reticulophagy regulator family member 2)
- SIRT3 (sirtuin 3)
- SNX13 (sorting nexin 13)
- WASHC4 (WASH complex subunit 4)

Down-regulated or lower (37):
ACTL8, AFF1, ANKRD12, APMAP, APOC1, CD81, CDC14B, CLDN14, CNOT6, CNPY2, COL11A2, COL6A2, COPS7B, DDX19A, DPF2, DPYD, DSCR4, ENPP1, ENTREP3, ERG28, FAM149B1, FBXL6, GATA3, GRIK1, HLA-DRA,
IL12A, ITCH, ITGA8, LOC100507619, MYO1F, NFATC4, OTOF, PPP2R5D, SGCB, SUB1, TCP10L, TMEM230
